# Medroxyprogesterone acetate_Hs 766T

Organism: Homo sapiens
Source: Harmonizome dataset Tahoe Therapeutics Tahoe 100M Perturbation Atlas
Set type: drug perturbation
Association: gene-drug perturbation associations by differential expression of gene following drug perturbation
Measurement: gene expression by RNA-seq

Medroxyprogesterone acetate perturbation in Hs 766T cell line (Tahoe Therapeutics)

Increased expression (100):
TGM2 FTH1 MTSS1 LAMA5 GPRC5A SLCO4A1 TNS4 ATP2B4 AKAP13 HMGA2 ZMYND8 PCDH1 FKBP5 MSN BCL2L1 PODXL SCNN1A ITGA3 CYB5R3 BCAR3 EEF1G TBC1D8 FOSL1 NCOR2 ITPR3
ITGB4 EGR1 CALB1 SLC2A1 MCL1 IGF2 PLS3 HSPG2 NDRG1 ESYT2 PLEC MYH9 LDHA POTEF CSNK1A1 CAV2 MYADM LRRC8A ERGIC1 NIBAN2 SHC1 EPHA2 RAD51B RIN2 JAG1
MPRIP BCAR1 FLNA CRACDL UBE2H RASAL2 PTPN12 ITGB8 CAPRIN2 SEPTIN9 WNK1 BCL9L AGAP1 BNIP3L PLAT CD9 EPS8 CCNL1 TINAGL1 CEMIP HSD17B2 YAP1 RAPGEF1 CD59 ABHD2
HIPK2 DGKD LHFPL2 CLMB FAM120A STING1 ZNF395 IFI44L ABLIM2 ITGA5 NT5E CDKL5 CLIC4 CEACAM1 SRRM2 PER1 EFNA5 COL6A3 CD68 LENG8 BCL3 CDK19 PITPNC1 ATXN2L PLEKHM1

Decreased expression (100):
- TIMP3 (TIMP metallopeptidase inhibitor 3)
- CD55 (CD55 molecule (Cromer blood group))
- IL1RAPL1 (interleukin 1 receptor accessory protein like 1)
- HSPA5 (heat shock protein family A (Hsp70) member 5)
- TMSB10 (thymosin beta 10)
- PTMA (prothymosin alpha)
- TMSB4X (thymosin beta 4 X-linked)
- SULF1 (sulfatase 1)
- CLU (clusterin)
- AHNAK (AHNAK nucleoprotein)
- DPYD (dihydropyrimidine dehydrogenase)
- ZC3HAV1 (zinc finger CCCH-type containing, antiviral 1)
- S100A10 (S100 calcium binding protein A10)
- EXT1 (exostosin glycosyltransferase 1)
- PHLDB2 (pleckstrin homology like domain family B member 2)
- LMNA (lamin A/C)
- RBM39 (RNA binding motif protein 39)
- ARL6IP1 (ARL6 interacting reticulophagy regulator 1)
- ITGA6 (integrin subunit alpha 6)
- MECOM (MDS1 and EVI1 complex locus)
- TRIO (trio Rho guanine nucleotide exchange factor)
- ADAMTS16 (ADAM metallopeptidase with thrombospondin type 1 motif 16)
- TPT1 (tumor protein, translationally-controlled 1)
- RPS21 (ribosomal protein S21)
- CANX (calnexin)
- HSP90B1 (heat shock protein 90 beta family member 1)
- NAP1L1 (nucleosome assembly protein 1 like 1)
- ARFGEF2 (ARF guanine nucleotide exchange factor 2)
- FLNB (filamin B)
- RPS8 (ribosomal protein S8)
- PALLD (palladin, cytoskeletal associated protein)
- ANKRD33B (ankyrin repeat domain 33B)
- B2M (beta-2-microglobulin)
- NAMPT (nicotinamide phosphoribosyltransferase)
- GOLGA4 (golgin A4)
- NRG1 (neuregulin 1)
- GRB10 (growth factor receptor bound protein 10)
- KDM3A (lysine demethylase 3A)
- ATP1B1 (ATPase Na+/K+ transporting subunit beta 1)
- DDX60L (DExD/H-box 60 like)
- GNAS (GNAS complex locus)
- HDLBP (high density lipoprotein binding protein)
- GAPDH (glyceraldehyde-3-phosphate dehydrogenase)
- ASPH (aspartate beta-hydroxylase)
- RPS24 (ribosomal protein S24)
- TAX1BP1 (Tax1 binding protein 1)
- NRIP1 (nuclear receptor interacting protein 1)
- H1-0 (H1.0 linker histone)
- ZEB1 (zinc finger E-box binding homeobox 1)
- MORF4L2 (mortality factor 4 like 2)
- RIGI (RNA sensor RIG-I)
- SAMD9 (sterile alpha motif domain containing 9)
- FUT8 (fucosyltransferase 8)
- GARS1 (glycyl-tRNA synthetase 1)
- ITCH (itchy E3 ubiquitin protein ligase)
- ENO1 (enolase 1)
- SEC31A (SEC31 homolog A, COPII component)
- RAP1B (RAP1B, member of RAS oncogene family)
- ITSN1 (intersectin 1)
- EIF1 (eukaryotic translation initiation factor 1)
- EMP1 (epithelial membrane protein 1)
- RPL12 (ribosomal protein L12)
- CALU (calumenin)
- ARID4B (AT-rich interaction domain 4B)
- SQLE (squalene epoxidase)
- AP3B1 (adaptor related protein complex 3 subunit beta 1)
- CALM2 (calmodulin 2)
- HSP90AB1 (heat shock protein 90 alpha family class B member 1)
- NEK7 (NIMA related kinase 7)
- CAVIN1 (caveolae associated protein 1)
- YWHAB (tyrosine 3-monooxygenase/tryptophan 5-monooxygenase activation protein beta)
- NCOA3 (nuclear receptor coactivator 3)
- FOXO1 (forkhead box O1)
- SF3B2 (splicing factor 3b subunit 2)
- PRELID2 (PRELI domain containing 2)
- EIF2S2 (eukaryotic translation initiation factor 2 subunit beta)
- HERC4 (HECT and RLD domain containing E3 ubiquitin protein ligase 4)
- TKT (transketolase)
- PJA2 (praja ring finger ubiquitin ligase 2)
- PARP14 (poly(ADP-ribose) polymerase family member 14)
- PRRC2C (proline rich coiled-coil 2C)
- HLA-B (major histocompatibility complex, class I, B)
- LMO7 (LIM domain 7)
- RPS3 (ribosomal protein S3)
- KIAA1217 (KIAA1217)
- IFIT2 (interferon induced protein with tetratricopeptide repeats 2)
- PGK1 (phosphoglycerate kinase 1)
- OGA (O-GlcNAcase)
- RPL34 (ribosomal protein L34)
- EXOC6B (exocyst complex component 6B)
- ERAP2 (endoplasmic reticulum aminopeptidase 2)
- GLG1 (golgi glycoprotein 1)
- ARF1 (ARF GTPase 1)
- PDE4D (phosphodiesterase 4D)
- HM13 (histocompatibility minor 13)
- ZNFX1 (zinc finger NFX1-type containing 1)
- CTNNA1 (catenin alpha 1)
- ERC2 (ELKS/RAB6-interacting/CAST family member 2)
- EPB41L1 (erythrocyte membrane protein band 4.1 like 1)
- SPAG9 (sperm associated antigen 9)
